AD-31-PI82_0.1uM
Homo sapiens, Harmonizome dataset NIBR DRUG-seq U2OS MoA Box Gene Expression Profiles

Dose=0.1uM, 2-(benzyloxy)-5-(2-fluoropyridin-4-yl)-N-(pyridin-3-yl)benzamide, LRRK2 gene inhibitor targeting LRRK2 (Novartis, 68107965)

Link: https://pubchem.ncbi.nlm.nih.gov/compound/68107965
Set type: drug perturbation
Association: gene-drug perturbation associations by differential expression of gene following drug perturbation
Measurement: gene expression by RNA-seq

Increased expression (13):
- RPL18A (ribosomal protein L18a)
- TMEM109 (transmembrane protein 109)
- HSPB1 (heat shock protein family B (small) member 1)
- RPL31 (ribosomal protein L31)
- RPL41 (ribosomal protein L41)
- FAU (FAU ubiquitin like and ribosomal protein S30 fusion)
- APRT (adenine phosphoribosyltransferase)
- CSNK2B (casein kinase 2 beta)
- GAPDH (glyceraldehyde-3-phosphate dehydrogenase)
- TMEM9 (transmembrane protein 9)
- RPL28 (ribosomal protein L28)
- RPS27 (ribosomal protein S27)
- TRMT112 (tRNA methyltransferase activator subunit 11-2)

Decreased expression (12):
NFKBIA, LRRC37B, RXYLT1, RPL11, SPG21, EIF3I, HRNR, MAGED1, WTAP, MYL6, TARDBP, KIF5B
